CPC008 HT29 6H-vu0418939-2-10.0
Homo sapiens, Enrichr library LINCS L1000 Chem Pert

Set type: genes differentially expressed after treatment with a drug or compound
Resource: https://clue.io/

Up-regulated or higher (87):
- ITPR1 (inositol 1,4,5-trisphosphate receptor type 1)
- ATXN10 (ataxin 10)
- NABP1 (nucleic acid binding protein 1)
- NFATC3 (nuclear factor of activated T cells 3)
- CCL25 (C-C motif chemokine ligand 25)
- CDC40 (cell division cycle 40)
- ATP2B1 (ATPase plasma membrane Ca2+ transporting 1)
- CD44 (CD44 molecule (IN blood group))
- SLC2A6 (solute carrier family 2 member 6)
- ARHGEF3 (Rho guanine nucleotide exchange factor 3)
- NALF1 (NALCN channel auxiliary factor 1)
- HNRNPAB (heterogeneous nuclear ribonucleoprotein A/B)
- GADD45B (growth arrest and DNA damage inducible beta)
- JUN (Jun proto-oncogene, AP-1 transcription factor subunit)
- ASMTL (acetylserotonin O-methyltransferase like)
- RBM15B (RNA binding motif protein 15B)
- C1QB (complement C1q B chain)
- SH3BP5 (SH3 domain binding protein 5)
- FYN (FYN proto-oncogene, Src family tyrosine kinase)
- ADH5 (alcohol dehydrogenase 5 (class III), chi polypeptide)
- UTP14A (UTP14A small subunit processome component)
- AK2 (adenylate kinase 2)
- HNF4G (hepatocyte nuclear factor 4 gamma)
- ERLIN1 (ER lipid raft associated 1)
- GHR (growth hormone receptor)
- DDIT4 (DNA damage inducible transcript 4)
- PLCE1 (phospholipase C epsilon 1)
- AKAP13 (A-kinase anchoring protein 13)
- BCLAF1 (BCL2 associated transcription factor 1)
- FAM135A (family with sequence similarity 135 member A)
- INTS3 (integrator complex subunit 3)
- UBQLN2 (ubiquilin 2)
- JPT2 (Jupiter microtubule associated homolog 2)
- RAC2 (Rac family small GTPase 2)
- CARMIL1 (capping protein regulator and myosin 1 linker 1)
- FDFT1 (farnesyl-diphosphate farnesyltransferase 1)
- STX1A (syntaxin 1A)
- ACTG1 (actin gamma 1)
- DSG2 (desmoglein 2)
- MNAT1 (MNAT1 component of CDK activating kinase)
- AKR1B1 (aldo-keto reductase family 1 member B)
- TRIM13 (tripartite motif containing 13)
- FAM153A (family with sequence similarity 153 member A)
- CEP76 (centrosomal protein 76)
- AP2S1 (adaptor related protein complex 2 subunit sigma 1)
- CACNG5 (calcium voltage-gated channel auxiliary subunit gamma 5)
- GDI2 (GDP dissociation inhibitor 2)
- FAM149B1 (family with sequence similarity 149 member B1)
- SORBS3 (sorbin and SH3 domain containing 3)
- CDH3 (cadherin 3)
- TANK (TRAF family member associated NFKB activator)
- DUSP5 (dual specificity phosphatase 5)
- GTF2H3 (general transcription factor IIH subunit 3)
- ATP11A (ATPase phospholipid transporting 11A)
- GPR107 (G protein-coupled receptor 107)
- ZNF821 (zinc finger protein 821)
- FBXL12 (F-box and leucine rich repeat protein 12)
- EPS8L1 (EPS8 signaling adaptor L1)
- ADCYAP1 (adenylate cyclase activating polypeptide 1)
- COPZ2 (coat protein complex I subunit zeta 2)
- APOE (apolipoprotein E)
- C1QA (complement C1q A chain)
- MPIG6B (megakaryocyte and platelet inhibitory receptor G6b)
- CA4 (carbonic anhydrase 4)
- CFH (complement factor H)
- LAP3 (leucine aminopeptidase 3)
- HLF (HLF transcription factor, PAR bZIP family member)
- VWA7 (von Willebrand factor A domain containing 7)
- HSD17B11 (hydroxysteroid 17-beta dehydrogenase 11)
- CDHR1 (cadherin related family member 1)
- TIMCC (TIM double twin CX3C motif chaperone)
- UBE2C (ubiquitin conjugating enzyme E2 C)
- TCERG1 (transcription elongation regulator 1)
- CNOT8 (CCR4-NOT transcription complex subunit 8)
- AASS (aminoadipate-semialdehyde synthase)
- GLP2R (glucagon like peptide 2 receptor)
- HLA-DRA (major histocompatibility complex, class II, DR alpha)
- APMAP (adipocyte plasma membrane associated protein)
- BIRC2 (baculoviral IAP repeat containing 2)
- CCR9 (C-C motif chemokine receptor 9)
- ASRGL1 (asparaginase and isoaspartyl peptidase 1)
- FAIM (Fas apoptotic inhibitory molecule)
- DGCR11 (DiGeorge syndrome critical region gene 11)
- SNCA (synuclein alpha)
- HOMER2 (homer scaffold protein 2)
- HDAC6 (histone deacetylase 6)
- EDEM3 (ER degradation enhancing alpha-mannosidase like protein 3)

Down-regulated or lower (39):
ACOT7, ACTR5, ADGRB1, AGXT, AJAP1, APAF1, ARHGDIB, ASGR1, BAHD1, BCAR3, C2, CASP3, CENPC, CNIH1, COPB2, E2F1, EGFR, EML3, EPB41L1, EPOR, ERBB3, FKBP1A, GNA12, JHY, KCND3,
MACF1, OXCT1, PLCB3, POLD4, RPN1, STAT5B, TUBB6, WNT7A, WSB2, YRDC, ZSCAN12, ZSCAN16, ZYX, ZZEF1
